Organism: Homo sapiens
Source: Harmonizome dataset LINCS L1000 CMAP CRISPR Knockout Consensus Signatures
Set type: gene perturbation
Association: gene-gene associations by differential expression of gene A following perturbation of gene B
Measurement: gene expression by L1000 assay

Increased expression (250):
C3, LGALS3BP, GAPDH, NVL, SRPX, JMJD6, IFI44L, BST2, IFIT1, ISG15, CXCL14, PLAT, RGS4, DNAJA3, NELL1, AMIGO2, ALDH1A3, IFI6, PLAAT4, HEY1, NT5E, ARID4A, LAMP5, IKBKE, EGR3,
BEX1, MMP11, FABP4, A2M, ENC1, CAMK2N1, LIF, CX3CR1, MLPH, DKK1, SFRP1, SP110, TBC1D8, MX1, MX2, STC1, CCL20, CA2, MBD1, GDF15, PSMA7, THBS2, AKR7A2, PITX3, LGALS13,
CFI, TIMM9, SPARC, GREM1, IFIT3, C7, LY86, FCGBP, CLEC2B, AKAP12, DLK1, MGLL, PLPP2, ADM, SCD5, LSM5, LMO2, FN1, SLC20A1, USP13, LOXL2, IFI44, TOX3, SPRY1, SCNN1B,
KRT23, SNHG32, SRPX2, ABCC3, ASAP1, ABCA8, LRRC17, HOXB6, ARHGEF6, PIEZO2, NID1, MOXD1, ITM2A, CNTN1, PLAAT3, MYH11, OLFML3, HSPA1A, MTUS1, ACSL5, MYH10, COL4A5, QSOX1, DDX60, RGS10,
PARP4, LY6E, SLC43A3, MAFF, TNS3, FSTL1, ADORA2B, RNASET2, TFPI2, OASL, XAF1, MBL2, YTHDF1, PYCARD, RGS1, CTSL, CST6, SLIT2, TGFBR2, TMED5, RPL36, EPHX1, SLC16A3, IL6ST, TMEM204,
HTRA1, DEFB1, ASPN, DYNLL1, FAM162A, EPS8, AXL, FNDC3B, GALNT10, CASP2, OAS1, RBMS1, PAM, POPDC3, CNPY3, RPS4Y1, MVP, RUNX1, AP1S2, LITAF, CTSC, LPP, SH2B3, OAS3, TGFBR3,
COL15A1, CAPN3, PIP4K2A, PTGER3, ZMYND8, NFKBIA, ETV5, TENT5A, HDAC9, BCHE, ACTA2, TNFSF4, TIMP3, FTH1, WSB1, NRN1, SERPINE1, BPHL, CEBPB, HOXB2, MBOAT7, MMD, LAMA4, TMEM255A, SEMA3A,
TGFA, ELF4, MEN1, IER5, TRPV2, ANXA10, CXCL8, RSL1D1, MARCKS, NQO1, LIMCH1, GYPC, IL6, IFI27, GEM, PCDH17, OPHN1, COX17, CNIH4, GNAS, MARCKSL1, LAMA2, HERC6, STARD13, P4HA1,
CTSH, EIF5A, CTSA, EEF1D, PEG10, CEL, RASSF2, IRF7, USP7, CPM, OBSL1, MEIS2, LAPTM4B, NR2F2, TFRC, SEC61G, HOXC6, SPRY4, COL6A3, SNAI2, PKD1P1, HAL, NIBAN1, IGF2BP3, GNG5,
OSBPL3, TPM4, APOD, MYLK, PHLDA2, ATP1A1, ACTG2, TGFBI, APOC2, EDEM3, RALB, NDUFA3, UCP2, LCP1, SPATS2L, AMPD3, SGCE, PADI2, SLC35G2, SCG5, DEGS1, MITF, BNC2, COX7C, GPRC5A

Decreased expression (248):
MAP7, KRT14, TPD52L1, CXCL13, FGFR3, CYP1B1, OLFM4, PCP4, CD9, NEFH, LTF, SIRT3, JCHAIN, CPA3, TRIM29, PERP, PRUNE2, CD40, BPGM, KRT6A, IRF6, ADIRF, CXCL9, KRT17, SERPINB5,
POU2AF1, DSG3, MMP12, PKP1, TPSAB1, KRT5, SPINT2, CHI3L1, H1-0, SLC17A3, PIP5K1B, TIMM22, MARCHF8, REG3A, CLU, KRAS, KRT15, LYZ, CDH3, ARG2, REG1A, STK26, NPR3, CSRP3, PLA2G2A,
GZMB, KRT16, SLC6A8, CIAO3, LTA4H, CD38, MMP10, TARP, KRT6B, HMG20B, H1-10, EHHADH, PENK, MCOLN1, RAD51AP1, NTS, CD8A, ALOX5, UGT2B4, CSTA, RAD23B, PAGE4, CD52, HMGCS2, CYP3A4,
FABP6, PGAM1, BASP1, CXCL6, CXCL11, MAMLD1, KRT13, HIRA, SLC1A1, SFN, FAM117A, ASS1, IL33R, DSC2, CCL18, VNN1, SLC27A2, LACTB2, ANXA3, PYROXD1, MYCL, TRMT61B, XK, FHL1, UNG,
BMP2, SLC2A2, REG1B, HMGB1, TFF1, SLC14A1, ANO10, CEACAM8, NPL, FKBP11, ATP1B3, DEFA5, CUX2, EGFL6, FCN1, ASPM, ABCB1, ATP8A1, CHKB, MMP9, ZNF423, GSTA4, ADD3, MB, ARHGEF12,
CLIC3, AKAP7, P3H2, GSTP1, ACP3, HEBP2, ZBED2, SLC2A5, CYP26B1, NEBL, ID4, SLC38A1, KLK2, VAMP1, HBD, SC5D, CLIC2, LCK, DSP, TPK1, PRTN3, MMP7, IGFBP6, MYRIP, CYP2C8,
ACTC1, NUSAP1, TSPYL4, GPI, CCDC85B, ALDH5A1, TRIP13, TP53I3, BTF3P11, RNF41, MYO5C, NCF2, IL17RB, KIF11, MZB1, DEFA6, GLUD1, DACH1, TFDP2, KIF15, KDM5A, IFT74, TNNT1, PCOLCE2, ELN,
CDC42EP3, ALDH1A1, LOC730101, OLFM1, ZNF302, SPRR1B, BMP7, H1-2, IMPACT, CALB1, GSTA1, GSPT2, AMACR, VSNL1, PDZK1, FGFBP1, MSMB, ACE2, SRGN, CENPE, ORM1, WARS1, SERPINI1, PEX5, CHAC1,
ELANE, ASNS, SRD5A1, PDLIM4, EPHX2, CHRDL1, ZNF165, YWHAQ, FOLR1, CKS1B, EMP3, TMEM106B, CCND2, RRAS, CDH17, PSMD5, CYP2E1, COL4A3, GIPC2, PTH2R, ANP32E, DUT, MGAM, GARS1, SOCS2,
GLCE, COX16, CRISP3, CPS1, PSMD3, HDDC2, CKAP4, APOC3, ALDH3A1, SUB1, H2BC12, FBXO3, CRCT1, LTBP4, RFC5, GBA1LP, GNPTAB, FMO3, EIF1AY, MMP3, NEFM, CCPG1, SLCO1B3

Gene list: TOX
thymocyte selection-associated high mobility group box. The protein encoded by this gene contains a HMG box DNA binding domain. HMG boxes are found in many eukaryotic proteins involved in chromatin assembly, transcription and replication. This protein may function to regulate T-cell development.[provided by RefSeq, Apr 2009] (NCBI Entrez Gene Database, 9760)
Link: https://ncbi.nlm.nih.gov/gene/9760
